# Megestrol_SW 1271

Organism: Homo sapiens
Source: Harmonizome dataset Tahoe Therapeutics Tahoe 100M Perturbation Atlas
Set type: drug perturbation
Association: gene-drug perturbation associations by differential expression of gene following drug perturbation
Measurement: gene expression by RNA-seq

Megestrol perturbation in SW 1271 cell line (Tahoe Therapeutics)

Increased expression (100):
- TAF1D (TATA-box binding protein associated factor, RNA polymerase I subunit D)
- AKAP12 (A-kinase anchoring protein 12)
- GOLGA4 (golgin A4)
- ANKRD28 (ankyrin repeat domain 28)
- BIRC3 (baculoviral IAP repeat containing 3)
- YAP1 (Yes1 associated transcriptional regulator)
- ZNF292 (zinc finger protein 292)
- NAMPT (nicotinamide phosphoribosyltransferase)
- RBM39 (RNA binding motif protein 39)
- TXNRD1 (thioredoxin reductase 1)
- HSP90AB1 (heat shock protein 90 alpha family class B member 1)
- ANXA2 (annexin A2)
- TOP2A (DNA topoisomerase II alpha)
- CHD1 (chromodomain helicase DNA binding protein 1)
- HIVEP2 (HIVEP zinc finger 2)
- KIF5B (kinesin family member 5B)
- SETD5 (SET domain containing 5)
- YWHAZ (tyrosine 3-monooxygenase/tryptophan 5-monooxygenase activation protein zeta)
- ITCH (itchy E3 ubiquitin protein ligase)
- WAC (WW domain containing adaptor with coiled-coil)
- PKM (pyruvate kinase M1/2)
- SMAD3 (SMAD family member 3)
- KDM2A (lysine demethylase 2A)
- CEP250 (centrosomal protein 250)
- CRIM1 (cysteine rich transmembrane BMP regulator 1)
- POLR2A (RNA polymerase II subunit A)
- CALM2 (calmodulin 2)
- NPM1 (nucleophosmin 1)
- PPFIBP1 (PPFIB scaffold protein 1)
- PHIP (PHIP subunit of CUL4-Ring ligase complex)
- KTN1 (kinectin 1)
- MATR3 (matrin 3)
- PRKDC (protein kinase, DNA-activated, catalytic subunit)
- HNRNPU (heterogeneous nuclear ribonucleoprotein U)
- HELZ (helicase with zinc finger)
- GOLIM4 (golgi integral membrane protein 4)
- DST (dystonin)
- ELL2 (elongation factor for RNA polymerase II 2)
- EFNA5 (ephrin A5)
- ERBIN (erbb2 interacting protein)
- EEF2 (eukaryotic translation elongation factor 2)
- RICTOR (RPTOR independent companion of MTOR complex 2)
- NCKAP1 (NCK associated protein 1)
- RNF145 (ring finger protein 145)
- TPX2 (TPX2 microtubule nucleation factor)
- NIN (ninein)
- NUMA1 (nuclear mitotic apparatus protein 1)
- RAD23B (RAD23 nucleotide excision repair protein B)
- FMNL2 (formin like 2)
- MPP2 (MAGUK p55 scaffold protein 2)
- DIAPH3 (diaphanous related formin 3)
- PPFIA1 (PPFI scaffold protein A1)
- MKLN1 (muskelin 1)
- ADAM17 (ADAM metallopeptidase domain 17)
- TBC1D8 (TBC1 domain family member 8)
- ANLN (anillin, actin binding protein)
- ARL15 (ARF like GTPase 15)
- DGKD (diacylglycerol kinase delta)
- CKAP5 (cytoskeleton associated protein 5)
- APLP2 (amyloid beta precursor like protein 2)
- MIS18BP1 (MIS18 binding protein 1)
- ANXA1 (annexin A1)
- PABPC1 (poly(A) binding protein cytoplasmic 1)
- CEP295 (centrosomal protein 295)
- CTNNA1 (catenin alpha 1)
- WDPCP (WD repeat containing planar cell polarity effector)
- SMC4 (structural maintenance of chromosomes 4)
- DYNC1H1 (dynein cytoplasmic 1 heavy chain 1)
- IFIT2 (interferon induced protein with tetratricopeptide repeats 2)
- ITGB5 (integrin subunit beta 5)
- MKI67 (marker of proliferation Ki-67)
- MYH9 (myosin heavy chain 9)
- AKT3 (AKT serine/threonine kinase 3)
- COG5 (component of oligomeric golgi complex 5)
- PHC3 (polyhomeotic homolog 3)
- HSP90AA1 (heat shock protein 90 alpha family class A member 1)
- BDP1 (BDP1 general transcription factor IIIB subunit)
- RPL4 (ribosomal protein L4)
- PPP3R1 (protein phosphatase 3 regulatory subunit B, alpha)
- NCAPD2 (non-SMC condensin I complex subunit D2)
- PRPF8 (pre-mRNA processing factor 8)
- YBX1 (Y-box binding protein 1)
- HNRNPA1 (heterogeneous nuclear ribonucleoprotein A1)
- GIGYF2 (GRB10 interacting GYF protein 2)
- ARHGEF12 (Rho guanine nucleotide exchange factor 12)
- EEF1A1 (eukaryotic translation elongation factor 1 alpha 1)
- EPRS1 (glutamyl-prolyl-tRNA synthetase 1)
- ZBTB38 (zinc finger and BTB domain containing 38)
- FXR1 (FMR1 autosomal homolog 1)
- JMJD1C (jumonji domain containing 1C)
- HMMR (hyaluronan mediated motility receptor)
- PDIA3 (protein disulfide isomerase family A member 3)
- TLK1 (tousled like kinase 1)
- SREK1 (splicing regulatory glutamic acid and lysine rich protein 1)
- STK24 (serine/threonine kinase 24)
- WBP11 (WW domain binding protein 11)
- TFG (trafficking from ER to golgi regulator)
- TMEM245 (transmembrane protein 245)
- NT5E (5'-nucleotidase ecto)
- ECT2 (epithelial cell transforming 2)

Decreased expression (100):
TPT1, TMSB10, TM4SF1, ZC3HAV1, FNDC3B, IGF2, KCNMA1, PTMA, ANGPTL4, MTHFD1L, PRSS23, MT2A, SLC25A37, SERPINE2, HMGA2, RABGEF1, PLOD2, CALM1, ATG7, VIM, AGAP1, PRR16, INTS6, RPL35A, NDRG1,
VCL, ENO2, PURA, FMN1, CD55, PHLDB2, PCED1B, MARCKS, GAPDH, ZSWIM6, AKAP13, N4BP2L2, TANC2, SDC4, ATXN1, GNPDA1, PODXL, HLA-B, TIMP1, BTG1, GPC5, ARPC2, RAD51B, SLC35F3, ANKRD12,
ATM, FLNB, RPL26, NALCN, TMEM158, KLF3, LRRFIP1, IER3, RPL19, TRIM56, FER, DDX17, LOC112694756, AEBP2, RPS13, PYGL, RPS6KA2, LMNA, RPS3, LPP, FNDC3A, RAI14, MCL1, LRCH3, GBE1,
BRIP1, LDHA, HLA-C, AHNAK, OSMR, SH3KBP1, SLC38A2, NAP1L1, GPC6, ASPH, ZBTB7A, RALY, SEPTIN9, HERC4, BMPR2, ANKRD11, NR3C1, ERC2, FARP1, FBXO11, TAS2R14, CAVIN1, PLEK2, PRKCA, MIDN
